Organism: Homo sapiens
Source: Harmonizome dataset LINCS L1000 CMAP Chemical Perturbation Consensus Signatures
Set type: small molecule perturbation
Association: gene-small molecule associations by differential expression of gene following small molecule perturbation
Measurement: gene expression by L1000 assay

Increased expression (46):
- LRCH1 (leucine rich repeats and calponin homology domain containing 1)
- EBLN2 (endogenous Bornavirus like nucleoprotein 2)
- CLDN14 (claudin 14)
- FBXO11 (F-box protein 11)
- SPATA31F2P (SPATA31 subfamily F member 2, pseudogene)
- SCAF4 (SR-related CTD associated factor 4)
- SUZ12 (SUZ12 polycomb repressive complex 2 subunit)
- PAFAH1B1 (platelet activating factor acetylhydrolase 1b regulatory subunit 1)
- SLC43A3 (solute carrier family 43 member 3)
- NRTN (neurturin)
- TIE1 (tyrosine kinase with immunoglobulin like and EGF like domains 1)
- KRT84 (keratin 84)
- QRICH1 (glutamine rich 1)
- GLRX2 (glutaredoxin 2)
- PPP4R3B (protein phosphatase 4 regulatory subunit 3B)
- IQCH (IQ motif containing H)
- TARDBP (TAR DNA binding protein)
- IDI2-AS1 (IDI2 antisense RNA 1)
- PLIN4 (perilipin 4)
- RASIP1 (Ras interacting protein 1)
- HSD17B6 (hydroxysteroid 17-beta dehydrogenase 6)
- PLAU (plasminogen activator, urokinase)
- CADM1 (cell adhesion molecule 1)
- PPFIA1 (PPFI scaffold protein A1)
- ATG16L1 (autophagy related 16 like 1)
- HRK (harakiri, BCL2 interacting protein)
- TRPM1 (transient receptor potential cation channel subfamily M member 1)
- ZDHHC6 (zDHHC palmitoyltransferase 6)
- ITGB1 (integrin subunit beta 1)
- FAM13B (family with sequence similarity 13 member B)
- ALPI (alkaline phosphatase, intestinal)
- DDX39A (DExD-box helicase 39A)
- BACE2 (beta-secretase 2)
- DOCK4 (dedicator of cytokinesis 4)
- KATNB1 (katanin regulatory subunit B1)
- SUV39H2 (SUV39H2 histone lysine methyltransferase)
- USP6NL (USP6 N-terminal like)
- PAICS (phosphoribosylaminoimidazole carboxylase and phosphoribosylaminoimidazolesuccinocarboxamide synthase)
- CHKA (choline kinase alpha)
- SERPINF1 (serpin family F member 1)
- ROCK2 (Rho associated coiled-coil containing protein kinase 2)
- ZBTB7C (zinc finger and BTB domain containing 7C)
- RUBCNL (rubicon like autophagy enhancer)
- MAPK4 (mitogen-activated protein kinase 4)
- NDUFAF1 (NADH:ubiquinone oxidoreductase complex assembly factor 1)
- CHN1 (chimerin 1)

Decreased expression (61):
- TLR4 (toll like receptor 4)
- SYNGR3 (synaptogyrin 3)
- CPED1 (cadherin like and PC-esterase domain containing 1)
- CRISP1 (cysteine rich secretory protein 1)
- MEFV (MEFV innate immunity regulator, pyrin)
- ESRP2 (epithelial splicing regulatory protein 2)
- LDOC1 (LDOC1 regulator of NFKB signaling)
- PLEKHG3 (pleckstrin homology and RhoGEF domain containing G3)
- PDE1C (phosphodiesterase 1C)
- CFAP70 (cilia and flagella associated protein 70)
- IL2RB (interleukin 2 receptor subunit beta)
- NKX2-2 (NK2 homeobox 2)
- CXCR3 (C-X-C motif chemokine receptor 3)
- CPNE7 (copine 7)
- TFDP3 (transcription factor Dp family member 3)
- MVB12B (multivesicular body subunit 12B)
- TBP (TATA-box binding protein)
- NVL (nuclear VCP like)
- ADRB3 (adrenoceptor beta 3)
- SDHAF1 (succinate dehydrogenase complex assembly factor 1)
- CD8A (CD8 subunit alpha)
- FAM66D (family with sequence similarity 66 member D)
- GZMH (granzyme H)
- EDIL3 (EGF like and discoidin domains 3)
- SCD5 (stearoyl-CoA desaturase 5)
- PSG4 (pregnancy specific beta-1-glycoprotein 4)
- EDA (ectodysplasin A)
- CFTR (CF transmembrane conductance regulator)
- TCAF1 (TRPM8 channel associated factor 1)
- PRLR (prolactin receptor)
- TOR4A (torsin family 4 member A)
- TSPAN14 (tetraspanin 14)
- CACFD1 (calcium channel flower domain containing 1)
- CR1 (complement C3b/C4b receptor 1 (Knops blood group))
- WFDC8 (WAP four-disulfide core domain 8)
- BCAS3 (BCAS3 microtubule associated cell migration factor)
- HOXB9 (homeobox B9)
- ZNF816 (zinc finger protein 816)
- DPH5 (diphthamide biosynthesis 5)
- KIF2C (kinesin family member 2C)
- POM121L2 (POM121 transmembrane nucleoporin like 2)
- ZNF467 (zinc finger protein 467)
- PSG7 (pregnancy specific beta-1-glycoprotein 7)
- NUTF2 (nuclear transport factor 2)
- CTRC (chymotrypsin C)
- EIF3F (eukaryotic translation initiation factor 3 subunit F)
- NR2F6 (nuclear receptor subfamily 2 group F member 6)
- ZNF783 (zinc finger protein 783)
- TIMM9 (translocase of inner mitochondrial membrane 9)
- STT3A (STT3 oligosaccharyltransferase complex catalytic subunit A)
- CYBB (cytochrome b-245 beta chain)
- PLA2G2D (phospholipase A2 group IID)
- SPART (spartin)
- SCN5A (sodium voltage-gated channel alpha subunit 5)
- SPDEF (SAM pointed domain containing ETS transcription factor)
- MS4A5 (membrane spanning 4-domains A5)
- HSPA8 (heat shock protein family A (Hsp70) member 8)
- EIF4B (eukaryotic translation initiation factor 4B)
- SLC2A8 (solute carrier family 2 member 8)
- FAT4 (FAT atypical cadherin 4)
- EIF3H (eukaryotic translation initiation factor 3 subunit H)

Gene list: BRD-K64922699
